Organism: Homo sapiens
Source: Enrichr library LINCS L1000 Chem Pert
Set type: genes differentially expressed after treatment with a drug or compound
Resource: https://clue.io/

Up-regulated or higher (21):
ATP9A CD44 CDKN1A CDKN1B CEBPA CEMIP COL1A2 CTTN FADD FST HDAC6 IFITM1 LPAR1 NTS PSMB8 SCYL3 SPATA20 SRC TFPI2 TOB1 TRIM22

Down-regulated or lower (42):
- ACSL1 (acyl-CoA synthetase long chain family member 1)
- ACTC1 (actin alpha cardiac muscle 1)
- AEBP1 (AE binding protein 1)
- AK4 (adenylate kinase 4)
- AQP3 (aquaporin 3 (Gill blood group))
- ASS1 (argininosuccinate synthase 1)
- BNIP3 (BCL2 interacting protein 3)
- CDKN1C (cyclin dependent kinase inhibitor 1C)
- CKB (creatine kinase B)
- CLIC3 (CLIC family member 3)
- CSGALNACT1 (chondroitin sulfate N-acetylgalactosaminyltransferase 1)
- CXADR (CXADR cell adhesion molecule)
- CXCR4 (C-X-C motif chemokine receptor 4)
- DDX21 (DExD-box helicase 21)
- DES (desmin)
- EFEMP1 (EGF-like fibulin extracellular matrix protein 1)
- ELOVL5 (ELOVL fatty acid elongase 5)
- FGB (fibrinogen beta chain)
- FGFR3 (fibroblast growth factor receptor 3)
- GPX3 (glutathione peroxidase 3)
- HILPDA (hypoxia inducible lipid droplet associated)
- HMOX1 (heme oxygenase 1)
- IGFBP3 (insulin like growth factor binding protein 3)
- KDM3A (lysine demethylase 3A)
- KLF4 (KLF transcription factor 4)
- KLK11 (kallikrein related peptidase 11)
- LEF1 (lymphoid enhancer binding factor 1)
- LRIG1 (leucine rich repeats and immunoglobulin like domains 1)
- LRP4 (LDL receptor related protein 4)
- OAT (ornithine aminotransferase)
- OSBPL10 (oxysterol binding protein like 10)
- P4HA2 (prolyl 4-hydroxylase subunit alpha 2)
- PALLD (palladin, cytoskeletal associated protein)
- PLIN2 (perilipin 2)
- PLOD2 (procollagen-lysine,2-oxoglutarate 5-dioxygenase 2)
- PODXL (podocalyxin like)
- PUF60 (poly(U) binding splicing factor 60)
- SC5D (sterol-C5-desaturase)
- TIAM1 (TIAM Rac1 associated GEF 1)
- TRIB2 (tribbles pseudokinase 2)
- TSPAN7 (tetraspanin 7)
- VEGFA (vascular endothelial growth factor A)

Set: LJP005 HA1E 24H-CP466722-3.33
